# ethambutol-4001

Organism: Homo sapiens
Source: Harmonizome dataset CMAP Signatures of Differentially Expressed Genes for Small Molecules
Set type: small molecule perturbation
Association: gene-small molecule associations by differential expression of gene following small molecule perturbation
Measurement: gene expression by microarray

Increased expression (100):
AAGAB, AAK1, ABCC6, ACSM3, AKAP8L, ALDH3B1, ANGPT4, ANKLE2, ARHGAP6, ASPHD1, ATP2B4, BLTP3B, CACNG4, CADM1, CBS, CCDC28B, CDY1, CEACAM6, CEACAM7, CFHR2, CRISP2, CRKL, CSF2, DENND2A, DHODH,
DIO3, DMP1, DNAJB12, DTNA, DTX2P1-UPK3BP1-PMS2P11, EML3, EVI2B, FBXO40, FMO5, FN1, FOXO4, GAB1, GHRHR, GLP1R, GPR135, H4C1, H4C4, HAP1, HOXB6, HTR4, IFT70A, IGHG1, ITGB1, KIFC3, KLK12,
LCOR, LDB1, LDB2, LIMD1, LINC00652, LPP, MMP16, MPZ, MRPL41, MTHFR, OTUD7B, PCDH1, PDE10A, PDE2A, PHEX, PITPNM1, PRAMEF11, PRKCE, PRKCI, PRTN3, PTBP3, PTK2B, RARB, RETREG1, RGS12,
RHOBTB3, RTL10, SEMA3E, SPIDR, SPTAN1, STAG3L4, STK17A, STS, TBL1Y, TCEAL2, TEDAR, THBS3, THSD4, TMEFF1, TNK2, TNNT3, TRIM15, TRPM3, UCP1, UTP14A, VAX2, ZC2HC1C, ZNF24, ZNF334, ZNF749

Decreased expression (97):
ABCA7, ALG12, APOC4, ARC, ARHGAP24, ARID3A, ARRB2, B3GNT3, B4GALNT1, B9D2, BMP15, CA9, CCNJL, CEL, CINP, CLUHP3, CNGB3, CRADD, CUZD1, CYB5R2, DBF4B, DEAF1, DNAJB5, DNAL4, DOCK1,
EFNB1, EVPL, FA2H, FBXL7, GBF1, GCNT2, GJA9, GNA14, GPRIN2, GRM4, GUCY1A2, HOXC10, HOXC13, HSPB6, IFIT3, IL12RB1, KDM8, KMT5A, MBL1P, METTL25B, MICAL1, MN1, MXRA8, NAG18, NAGPA,
NINJ1, NIPAL2, NUBP2, NUDT6, OGDH, OPA3, PEX26, PLA2G15, PLCG2, PLEKHM2, PLXNB3, PMCHL1, POLL, PRR4, RAPGEFL1, RGCC, RHBDF1, RIN1, RNF125, RNF126P1, RSPH14, RUSC2, SCARA3, SCUBE3, SHISAL1,
SLAMF7, SLC2A8, SLC37A1, SLC6A9, SSTR4, SULT1B1, TAB1, TBC1D17, TBC1D8B, TESPA1, TMEM212, TRPV6, TSNAXIP1, TXK, UAP1L1, WFDC2, WNT1, ZFHX3, ZNF10, ZNF37BP, ZNF510, ZNF529
